Set: CRCGN016_MCF10A.WT.HP_24H:P05
Species: Homo sapiens
Database: Harmonizome dataset Carcinogenome Chemical Perturbation Carcinogenicity Signatures
Description: benz(a)anthracene 33.39 um perturbation at 24 h in MCF10A.WT.HP (Carcinogenome)
Set type: small molecule perturbation
Association: gene-small molecule perturbation associations by differential expression of gene following small molecule perturbation
Measurement: gene expression by L1000 assay

Increased expression (12):
SNAP25, FKBP14, SYNE2, TIPARP, CDKN1B, KDM5A, RELB, TIAM1, SQOR, SV2B, LGI1, GSK3B

Decreased expression (10):
ARID4B, GDF15, SGK1, DNM1L, S100A8, RPIA, POLR2I, KIF20A, PSIP1, FPGS
